Organism: Mus musculus (genes given as human orthologs)
Source: ChEA3 benchmark signatures
Content: genes that go up after a single transcription factor is knocked out, knocked down or overexpressed (GEO study)

Genes (278):
ABCG2, ABRACL, ALB, ANP32E, AP3S1, APEX1, APOA1, ARCN1, ARL6IP1, ARMCX2, ARMCX3, ASF1A, ATP5F1A, ATP5F1C, ATP5PF, BCCIP, BEX3, BEX4, BNIP3, BZW1, CACYBP, CALM2, CAPZA1, CAPZA2, CASD1,
CBX3, CCNB1, CD24, CDC123, CDK1, CDK4, CEPT1, CETN3, CFDP1, CHORDC1, CKS2, CLK1, CNBP, CNPY2, COPS2, COX6B1, COX7A2, COXFA4, CRABP2, CSDE1, CSE1L, CTNNB1, CTSH, CUBN, CUL1,
CUL4B, CYB5A, DCAF13, DCN, DDX3X, DEK, DHX15, DNAJA1, DNAJC10, DNAJC7, DNAJC8, DOCK11, DPY30, DSTN, DYNC1I2, DYNLL1, EEF1A1, EIF1AX, EIF3E, EIF4A2, EIF5A, EMB, EMC2, ERO1A, EXOSC9,
EZH2, F2R, FABP7, FCF1, FKBP3, FMNL2, FNBP1L, G3BP2, GABARAP, GAPDH, GCSH, GDI2, GNAI3, GOLGA7, GPBP1, GPRASP3, GSTA4, GTF2B, H2AZ1, H3-3A, H3-3B, HAT1, HAUS1, HAUS3, HDAC2,
HMGB1, HMGB3, HMGN1, HNRNPA0, HNRNPA2B1, HNRNPA3, HNRNPC, HNRNPDL, HNRNPH1, HNRNPH3, HNRNPM, HOXA1, HSP90AA1, IDH1, IMMP1L, ITM2A, IVNS1ABP, KPNA2, LAGE3, LAPTM4A, LAPTM4B, LDHB, LIN28A, LSM3, LSM8,
LUC7L3, LUM, MAD2L1, MAGOH, MAK16, MANF, MATR3, MEST, METTL9, MIAT, MIR17HG, MORF4L2, MRPS18C, MSANTD4, MTX2, MYL6, NACA, NAE1, NAP1L1, NAP1L4, NCKAP1, NDUFA1, NDUFA9, NDUFS1, NDUFV2,
NEDD4, NPM1, NREP, NUF2, NUP37, OAT, PAICS, PAIP2, PCBD1, PCNA, PCNP, PDIA6, PFN2, PGK1, PGRMC1, PIGP, PKM, PLRG1, PMP22, POLR2G, POMP, POSTN, PPA1, PPIA, PPP1CC,
PRDX1, PROM1, PRPF38A, PSMA2, PSMA3, PSMA4, PSMA5, PSMB7, PSMC6, PSMD14, PTMA, RAB1A, RAB9A, RANBP1, RARS1, RARS2, RBM3, RBP4, RDX, RNF7, RPL10, RPL15, RPL18A, RPL22, RPL22L1,
RPL23, RPL23A, RPL31, RPL34, RPL35A, RPL38, RPL4, RPL5, RPL6, RPL7, RPL9, RPLP1, RPS17, RPS2, RPS23, RPS29, RPS3, RPS4X, RPS6KA6, RPS7, SAR1B, SEC11A, SELENOP, SEM1, SERP1,
SGK1, SHCBP1, SINHCAF, SKA2, SKP1, SLC2A2, SLC2A3, SLC39A10, SMIM15, SNHG8, SNRPE, SNRPG, SPC25, SPCS2, SPCS3, SPTSSA, SRP9, SRSF5, SRSF7, SSR3, STAG2, STMN1, STX7, SUMO1, SUMO2,
TAF13, TARDBP, TBCA, TCEAL8, TCEAL9, TCP1, TDH, TDP2, TFG, THOC2, TMA7, TMEM165, TPT1, TRA2B, TRIM33, TSPAN6, TTR, TUBA1A, UBA3, UBE2E1, UQCRB, VBP1, VDAC3, VPS35, XIST,
XPO1, YWHAQ, ZRANB2

Experiment: RUNX1 KO MOUSE GSE2592 CREEDSID GENE 973 UP
